# EPHB4

Organism: Homo sapiens
Source: Harmonizome dataset LINCS L1000 CMAP CRISPR Knockout Consensus Signatures
Set type: gene perturbation
Association: gene-gene associations by differential expression of gene A following perturbation of gene B
Measurement: gene expression by L1000 assay

EPH receptor B4. Ephrin receptors and their ligands, the ephrins, mediate numerous developmental processes, particularly in the nervous system. Based on their structures and sequence relationships, ephrins are divided into the ephrin-A (EFNA) class, which are anchored to the membrane by a glycosylphosphatidylinositol linkage, and the ephrin-B (EFNB) class, which are transmembrane proteins. The Eph family of receptors are divided into 2 groups based on the similarity of their extracellular domain sequences and their affinities for binding ephrin-A and ephrin-B ligands. Ephrin receptors make up the largest subgroup of the receptor tyrosine kinase (RTK) family. The protein encoded by this gene binds to ephrin-B2 and plays an essential role in vascular development. [provided by RefSeq, Jul 2008] (NCBI Entrez Gene Database, 2050)

Increased expression (250):
CSTA, S100A9, S100A8, HSPA1A, AKR1C2, KRT6A, S100A2, S100A7, COL11A1, TMEM45A, AKR1C1, RIPOR2, CD74, PI3, CEACAM6, DSP, RPP38, CCL20, LYZ, KRT5, CXCL8, SELENOP, PITX3, FYB1, POLR2D,
EMP1, HNMT, ADH5, TXNDC9, SERPINA1, AQP3, USP6NL, PIK3R1, MYO1B, RGS4, SFN, EREG, DCLRE1C, ATP5F1C, MOCOS, CXADR, SPRR1B, KYNU, LOX, CCDC6, GDI2, ALDH3A2, CD163, LUM, TSPAN8,
NR4A2, TP53I3, TRIM29, AIM2, ALDH3A1, RCN2, LGALS3BP, TM4SF1, KRT13, KRT17, PLCB1, PLOD2, LY6D, ZEB2, ALB, PTPRG, PITX1, EPS8, F3, PLAT, GPX2, ANGPT1, KLHL24, KIN, REG1A,
DNAJB1, CD14, HLA-DRB1, AKR1C3, HPGD, CLEC7A, CYB5A, PARD3, NPTN, FAM171A1, YME1L1, STEAP1, VAMP8, CCN3, SLC5A6, NCOA4, SERINC5, GUSBP3, G6PD, KHDRBS3, NHS, KLF9, RIN2, IL1B, FN1,
THBS1, GOLT1B, PLN, MBNL2, XIC, CX3CR1, APOA2, FOSL2, MARCHF6, DCK, KRT16, UPF2, ZNF91, BAG2, EXT1, CFI, SPATA20, CEMIP, ITGAM, LTF, DHRS2, ENPP4, TCTA, PPARG, TTC9,
KLF2, NQO1, TIMM8B, ARHGAP12, MAN1A1, FA2H, RGS2, SPRR3, NR1D2, BMI1, SAT1, PRPF18, C5AR1, COXFA4L2, CCNB1IP1, P2RY14, SOX11, MARCHF1, TNS3, AREG, FMO3, PON3, ANKRD10, C1QA, FGG,
UQCRH, SPINK5, VGLL4, DNAJC3, EML3, MAL, REEP5, PERP, MS4A4A, HOXB6, CLGN, SH3GLB1, CSTB, IFI27, APOB, MAFB, CAST, ARPP19, CLIC5, ABCA8, SGPL1, TNFAIP6, GARS1, NMB, EPAS1,
LYPD1, PFKP, MFSD1, MED1, FGB, KRT15, CXCL5, IDI1, SCARB2, LPAR6, RCAN2, COBLL1, APOH, CDC123, NOTCH3, JUP, GPX7, NCF2, CYBB, ADAM10, AMDHD2, ADGRE5, SGCB, LRRC17, NRIP1,
TDO2, C1QB, CHP1, SNAI2, C4BPB, AHR, AHSG, TLR4, CCL8, PPFIBP1, SERPINB3, PITRM1, GSDMB, GALNT14, SERPINB4, UBE2E1, ADAMTS5, LEPROT, PIGP, STAM, LXN, ENC1, COMT, AKR1B10, HSPA14,
MGAT4A, C3, ANXA2P2, CD36, GOLIM4, ARHGEF3, ITGA1, LINC00623, HSPA12A, IL1RN, EVI2A, SLPI, MTPAP, PFN2, S100A10, DOCK4, PDGFC, THBS2, NVL, RGL1, AHNAK, AOPEP, MCL1, TGFBI, SMURF2

Decreased expression (250):
TNNT1, MGLL, FGFR3, EFHD1, LGALS1, RTN2, DUSP5, VWF, MYBL1, EIF1AY, SUB1, GSTM3, ITM2A, CXCR4, SFRP1, DLK1, CLU, ACKR1, APOD, OLFM1, PTHLH, DCAF10, FBN2, SRI, TADA2A,
TKTL1, COG2, PTP4A2, GNA11, PROM1, CHKB, GREB1, PNMA8A, RAI14, CCL21, CDCA4, NXN, FBLN2, TAPBP, IFITM1, CRELD2, CAV1, RBBP8, CXCL12, PTTG1, ELN, CD320, PBX1, IMPA2, ZBED2,
AKR7A3, PGBD5, ESR1, GATA3, ARHGEF10, MELK, WWTR1, INSIG1, SDC4, SLC6A8, LEFTY1, IGF2BP3, GNAQ, CILP, ITM2C, LAMP5, IGF1, VTCN1, EEF1A2, ZBTB18, ICMT, COX16, AOC1, TYMS, NES,
RAMP3, NRCAM, CA12, LMNB2, ATP2A2, CPM, CDH5, AQP1, ASMTL, PKP4, BMP6, PKIA, CYBA, CELSR2, DNAJC12, HNRNPA3, TST, CCNB2, CA2, KDM5D, SRC, RAB22A, SLC7A8, SCGB1D2, P3H2,
PAXIP1, LPCAT1, CLEC11A, G0S2, ANP32E, C7, RPS6KA5, SRPX, CHSY1, DDX3Y, NFIB, PADI2, MGP, DESI1, AKR7A2, RELB, ACOT7, CCNF, CCP110, ASRGL1, KIF13B, TPD52, ICAM2, PDGFRL, TBX3,
COL2A1, SCAND1, FBXW2, MPZL1, RXRA, TUBB6, DDAH1, PCGF2, VDAC1, PRG2, ECH1, MYH10, ITPK1, NSD2, SIPA1L1, ZNF423, GRAMD1C, TTC39A, FBLN5, POMZP3, CISH, TFF3, SIRT3, ELAPOR1, RPS4Y1,
KLF11, RASGRP1, RBM8A, BNIP3L, PSMD2, SNCA, BGN, PLGRKT, HLA-DOB, FAM107A, ACTA1, WFS1, IFI6, PBK, KLHDC10, SPAG5, H2AZ2, IL17RB, AXIN1, FAM234B, EDN1, EHD2, PITPNA, APPBP2, CCL19,
SELP, PLTP, RTN3, ARL6IP1, CDKN1B, GALNT11, MYO6, AOC3, NPY1R, EXO1, SCGB2A2, ARMCX2, KRT23, PAEP, FTH1, RPS6KA1, IGFBP5, ACTC1, MBOAT2, GINS2, GAS6, GLDC, DMTF1, MT1HL1, RLN2,
CHMP2A, UBE2C, AK4, ZNF395, LPGAT1, CD48, KIF15, CKS2, TACC1, ZNF185, ANO1, CSF2RB, NEK2, ANXA3, ITGA6, TXNIP, BAD, CA11, NDUFA7, RBX1, CACNA1D, PTCH1, TNPO3, CDCA8, CHRDL1,
SASH1, ADCY1, ISOC1, NCOA2, IMPDH2, THOC6, CFH, GEM, PRUNE2, TNFSF13B, AVL9, UBE2S, RAD21, NUCB1, NRIP3, TDP1, NCAPG, CYP2B6, PABPC4, NR2F2, NDC80, ARHGAP19, ZFP36L2, ATP2A3, SFRP4

Link: https://ncbi.nlm.nih.gov/gene/2050
